Set: 24hr ibuprofen
Species: Rattus norvegicus
Database: Enrichr library TG GATES 2020
Set type: genes differentially expressed in rat or human cells and tissues after a compound
Resource: https://toxico.nibiohn.go.jp/english/

Genes (526):
Tsc22d1, Rnf144a, Foxa1, Nim1k, Pdlim1, Slc25a25, Pcp4l1, Cela1, Fahd1, Ca3, Asap2, Cebpz, Slc4a4, Srxn1, Irak3, Birc5, Rnf125, Adgre1, Mrpl14, RGD1559600, Ugp2, Xpnpep2, LOC134484068, Nfib, Irx1,
Sltm, Chmp1b, Marcks, Scn1b, Ssx2ip, Ptgr1, Abhd1, Trim5, Ero1b, Ablim3, Ankh, Prkci, Pdia4, Hddc3, Mpeg1, Sdf2l1, LOC102550606, Larp4b, Omd, Orm1, LOC102550246, Slc37a4, Ddit4, Ca5a, Lima1, Snapc5,
Cav2, Jak3, Pxdn, Mbtd1, Ddx17, Pygb, Sox4, Ptms, Slc25a51l1, GM4961, Stx2, Bkgd, Usf2, Rpp38, Fzd4, Arhgap5, Hes6, Gls2, Rdx, Atp2b2, Tacc2, Dnajb9, Hspb8, Pbrm1, Kcnk5,
Cyp4f4, Slc38a3, Fahd2a, Aig1, Smarca4, Kif16b, Proser2, Psmc6, Itsn2, Agl, R3hdm2, Pcolce, Hyou1, MFAP1B, Sesn2, Sod2, Cyp4a1, Lox, Cth, Tob2, Prkab1, Slc13a5, Pals2, Hyal3, Lamc2,
Mab21l3, Adss1, Fitm2, Hdgf, Naa15, Rchy1, Slc35b1, C4bpb, Lmo7, Awat1, Rprd1a, Dpp4, Col1a2, P2ry14, Llgl2, Slc25a45, Mthfr, Cish, Luc7l3, Nrip1, Pkdcc, Krt4, Kank2, Cdk14, Cxcr5,
Fbxo9, Lactb2, Junb, Afp, Alcam, Tsc22d3, Axin2, Dio1, Acot13, Dmgdh, Tent2, Rhobtb1, Cyp2t1, Bambi, Abhd15, LOC100366216, Cxcl1, Fbxo33, Tmem37, Sema3c, Kctd6, Slc17a4, Atrnl1, Kynu, Tjp3,
Aldh1l1, Elovl5, Hadha, Pdyn, Slc25a48, Abcg8, Cry1, Depdc7, Smurf2, Kif23, Arhgef19, Steap3, Nedd9, Akr1c14, Amigo3, Slc9b2, Cyp17a1, Ldaf1, Slc6a6, Nfix, Fdx2, Mgll, Fabp12, Parp14, Cxcl13,
Extl1, Slc25a23, Acot1, Gclc, Emp1, Il1rn, Nacc2, Hsp90b1, Cyp2d4, Oas1a, Arhgap12, Gas2, Gdf11, Dusp1, Thumpd1, Per2, Palm2akap2, Ang, Atp6v0e2, Ccnd1, Dhx58, Bbox1, Creg1, Nt5e, Angptl3,
Hdac2, Nr3c1, GM20498, Trappc6a, Skil, Myo1d, Rgs16, LOC501038, Slc26a1, Rtp4, Ech1, Pla2g2a, Fgl1, Pon3, Eppk1, Ceacam1, Knstrn, Zkscan1, Lurap1l, Entpd5, Aif1, Atp11c, Pik3c2g, Aldh5a1, Tkt,
Zfp68, Atad3a, Nrep, Mettl2a, Wfdc21, Tbl1xr1, Sgk1, Nectin2, Dvl1, Jmjd1c, Ier3, Golm1, LOC102553732, Eml4, Acot3, Ajuba, Vipr1, Arhgap24, Cryl1, Rnase4, Smad7, Naprt, Smarca2, Lonp2, Nfkbia,
Ppif, Cped1, Klf10, Osbpl1a, Gas5, Lrrc8d, Csgalnact1, Tob1, Acot2, Nfia, Sdc1, Pde3b, Aldh9a1, Fam149a, Mfap3, Rufy3, Znrf3, Serinc5, Rcbtb2, Fgf21, Gprc5c, Cpt1a, Reep3, Afmid, Acaa2,
Klf3, Slco1a4, Gmppb, Polg2, Fmo1, Oaz2, Rmdn2, Sdsl, Procr, Aldh1b1, Hyls1, LOC100910558, Lyst, Usp8, Ppp1r15b, Hykk, Bcar3, Pcbd2, Pum1, Osbpl11, Timm8a1, Cry2, Ptprd, Socs3, Ahctf1,
Slc39a14, Tsku, Prodh1, Stat3, Pcbp2, Rdh5, Epb41l5, Selenbp1, Ankrd46, Kiaa0232, Ddc, Lrat, Slc11a2, Cacna1f, Uqcc6, Cbx1, Coq10a, Eci1, Hadhb, Acmsd, Scly, Ubr3, Atl3, Hdc, Slc16a6,
Fkbp5, Nfe2l2, Rbfa, Cyp4f6, Ildr2, Decr2, Palmd, Cgn, Tmcc3, Tbc1d31, Nat8f4, Txndc5, Psmd5, Cpped1, Ptpn4, Fchsd2, Chrna2, Manba, Fermt2, Acadsb, Herc3, Hexim1, Bmf, Gucy1b2, Manf,
Crem, Slc30a7, Erbin, Plcb1, Spg21, Enpp2, Tmem86a, Hnrnpa2b1, Trappc2, P2ry1, Slco1a6, Pcsk9, Etnk2, Nat8, Papss2, Il1r1, Poteml2, Slco1b2, Sdhaf2, Mmp15, Fbxo46, Nhlrc3, Lnx2, Cmip, Plpp5,
Asns, Kank1, Rcan2, Ube2ql1, Pls3, Slc6a9, Igfals, Gin1, Dusp6, Fkbp11, Bhmt2, Hsd17b2, Naa16, S100a9, Phldb2, Mmd2, Paqr7, Ston2, Insig2, Mga, Rnf19a, Zeb2, Tmem97, Stra6l, Lrrc47,
LOC102550824, Slc22a23, Sash1, Glyatl2, Cyp4a3, Rnaseh2c, Edem1, Agpat2, Pik3r1, Prxl2b, Vars1, Mterf4, Zscan26, Lig3, Ppia, Dnajb11, Pygl, Ly75, Rsrp1, Plau, Oplah, Letm1, Ap4s1, Ppp1r3b, Lin7a,
Ppat, Slc13a4, Pde4b, Rb1, Antxr2, Herpud1, Gstk1, Slu7, Dpys, Proser1, Kyat3, Inhba, Nmnat3, C8h11orf71, Nherf1, Ugt2b, Coasy, Eprs1, Myl9, Gulo, Dhrs3, Gclm, Ttc36, Tspyl2, Cryz,
Alas1, Kmt2e, Col1a1, Gadd45a, Vwa8, Tpst2, Adamts7, Kpna4, Pnrc1, Tmem163, Acer2, Decr1, Glyat, Msra, Bhlha15, Tppp, Smlr1, Kdm5c, Mro, Abcg5, Mims2, Zfp618, Ssr3, Shank2, Csad,
Fdps, LOC102549880, Trim2, ZNF436, Slc1a3, Inmt, Sema6a, C2cd2, Znrf1, Ergic1, Arpp19, Dyrk2, Mia3, Ccdc134, Zscan21, Ptprf, Sarm1, Stac3, Lcn2, Mafb, Atp11a, Glud1, Stard13, Tcf7l1, Vnn1,
Irf2bp2, Smagp, L3hypdh, Pak1, Gramd4, Egr1, Tom1l2, Selp, Dock11, Ncor2, Lss, Nudt12, Phlda3, Tp53bp2, Timm9, Pdk2, Bst2, Creld2, Ednrb, Zbtb20, Ethe1, Tmed3, Lbp, Ehhadh, G6pc2
